Set: LJP007 HEPG2 24H-CGP-60474-10
Species: Homo sapiens
Database: Enrichr library LINCS L1000 Chem Pert
Set type: genes differentially expressed after treatment with a drug or compound
Resource: https://clue.io/

Up-regulated or higher (60):
- ACP5 (acid phosphatase 5, tartrate resistant)
- ADGRF5 (adhesion G protein-coupled receptor F5)
- ALG13 (ALG13 UDP-N-acetylglucosaminyltransferase subunit)
- AMFR (autocrine motility factor receptor)
- ANXA1 (annexin A1)
- APLP2 (amyloid beta precursor like protein 2)
- ASPN (asporin)
- C1orf54 (chromosome 1 open reading frame 54)
- C1QTNF3 (C1q and TNF related 3)
- CD3E (CD3 epsilon subunit of T-cell receptor complex)
- COL5A2 (collagen type V alpha 2 chain)
- CRISP3 (cysteine rich secretory protein 3)
- CTSD (cathepsin D)
- CTSL (cathepsin L)
- DYNLT3 (dynein light chain Tctex-type 3)
- ENO2 (enolase 2)
- ENPEP (glutamyl aminopeptidase)
- FOLH1 (folate hydrolase 1)
- GM2A (ganglioside GM2 activator)
- GPR183 (G protein-coupled receptor 183)
- GUCY1B1 (guanylate cyclase 1 soluble subunit beta 1)
- HCAR3 (hydroxycarboxylic acid receptor 3)
- IFITM1 (interferon induced transmembrane protein 1)
- IGFBP2 (insulin like growth factor binding protein 2)
- IL2RG (interleukin 2 receptor subunit gamma)
- ISYNA1 (inositol-3-phosphate synthase 1)
- LAMP2 (lysosome associated membrane protein 2)
- LSM5 (LSM5 homolog, U6 small nuclear RNA and mRNA degradation associated)
- MAGEA12 (MAGE family member A12)
- MAGEA3 (MAGE family member A3)
- MAGEA6 (MAGE family member A6)
- MAN2B2 (mannosidase alpha class 2B member 2)
- MDFIC (MyoD family inhibitor domain containing)
- MDM2 (MDM2 proto-oncogene)
- METRN (meteorin, glial cell differentiation regulator)
- MSN (moesin)
- MT2A (metallothionein 2A)
- NDUFA1 (NADH:ubiquinone oxidoreductase subunit A1)
- NIBAN1 (niban apoptosis regulator 1)
- NLRP2 (NLR family pyrin domain containing 2)
- NQO2 (N-ribosyldihydronicotinamide:quinone dehydrogenase 2)
- OAT (ornithine aminotransferase)
- PDP1 (pyruvate dehydrogenase phosphatase catalytic subunit 1)
- PHLDA1 (pleckstrin homology like domain family A member 1)
- PLS3 (plastin 3)
- POLR2L (RNA polymerase II, I and III subunit L)
- PPT1 (palmitoyl-protein thioesterase 1)
- PROS1 (protein S)
- PRPF4 (pre-mRNA splicing tri-snRNP complex factor PRPF4)
- R3HDM4 (R3H domain containing 4)
- RAD51C (RAD51 paralog C)
- RHOV (ras homolog family member V)
- SCPEP1 (serine carboxypeptidase 1)
- SERPINB9 (serpin family B member 9)
- SLC34A2 (solute carrier family 34 member 2)
- TDO2 (tryptophan 2,3-dioxygenase)
- TM2D1 (TM2 domain containing 1)
- TNC (tenascin C)
- TNFSF10 (TNF superfamily member 10)
- TUSC3 (tumor suppressor candidate 3)

Down-regulated or lower (81):
- AKR1B10 (aldo-keto reductase family 1 member B10)
- AKR1C1 (aldo-keto reductase family 1 member C1)
- AKR1C2 (aldo-keto reductase family 1 member C2)
- AKR1C3 (aldo-keto reductase family 1 member C3)
- ALDH1A1 (aldehyde dehydrogenase 1 family member A1)
- ATP1B1 (ATPase Na+/K+ transporting subunit beta 1)
- BEX1 (brain expressed X-linked 1)
- BTBD3 (BTB domain containing 3)
- BUB3 (BUB3 mitotic checkpoint protein)
- CA2 (carbonic anhydrase 2)
- CCL20 (C-C motif chemokine ligand 20)
- CCNA2 (cyclin A2)
- CCNB2 (cyclin B2)
- CCND2 (cyclin D2)
- CD24 (CD24 molecule)
- CDC20 (cell division cycle 20)
- CEBPA (CCAAT enhancer binding protein alpha)
- CEMIP2 (cell migration inducing hyaluronidase 2)
- CLTC (clathrin heavy chain)
- COL4A2 (collagen type IV alpha 2 chain)
- CXCL14 (C-X-C motif chemokine ligand 14)
- DPYSL2 (dihydropyrimidinase like 2)
- ERBB2 (erb-b2 receptor tyrosine kinase 2)
- FERMT1 (FERM domain containing kindlin 1)
- GLRX (glutaredoxin)
- HEATR1 (HEAT repeat containing 1)
- HMGCS1 (3-hydroxy-3-methylglutaryl-CoA synthase 1)
- HOPX (HOP homeobox)
- HSD17B2 (hydroxysteroid 17-beta dehydrogenase 2)
- HSPA8 (heat shock protein family A (Hsp70) member 8)
- ID2 (inhibitor of DNA binding 2)
- IDI1 (isopentenyl-diphosphate delta isomerase 1)
- IER5 (immediate early response 5)
- IGHM (immunoglobulin heavy constant mu)
- IGKV1-5 (immunoglobulin kappa variable 1-5)
- ISLR (immunoglobulin superfamily containing leucine rich repeat)
- ITGA6 (integrin subunit alpha 6)
- KIZ (kizuna centrosomal protein)
- KRT14 (keratin 14)
- KRT17 (keratin 17)
- LTF (lactotransferrin)
- MARCKS (myristoylated alanine rich protein kinase C substrate)
- MKI67 (marker of proliferation Ki-67)
- MKKS (MKKS centrosomal shuttling protein)
- NEFM (neurofilament medium chain)
- NOP56 (NOP56 ribonucleoprotein)
- NRIP1 (nuclear receptor interacting protein 1)
- NSG1 (neuronal vesicle trafficking associated 1)
- NUP62 (nucleoporin 62)
- PCNA (proliferating cell nuclear antigen)
- PID1 (phosphotyrosine interaction domain containing 1)
- PLK1 (polo like kinase 1)
- PNP (purine nucleoside phosphorylase)
- POU2AF1 (POU class 2 homeobox associating factor 1)
- PSMG1 (proteasome assembly chaperone 1)
- RASSF2 (Ras association domain family member 2)
- S100P (S100 calcium binding protein P)
- SACM1L (SAC1 like phosphatidylinositide phosphatase)
- SFRP1 (secreted frizzled related protein 1)
- SNRPB (small nuclear ribonucleoprotein polypeptides B and B1)
- SNRPB2 (small nuclear ribonucleoprotein polypeptide B2)
- SNX5 (sorting nexin 5)
- TBC1D4 (TBC1 domain family member 4)
- TGFBI (transforming growth factor beta induced)
- TGFBR2 (transforming growth factor beta receptor 2)
- TIMM9 (translocase of inner mitochondrial membrane 9)
- TLE1 (TLE family member 1, transcriptional corepressor)
- TM4SF1 (transmembrane 4 L six family member 1)
- TMEM97 (transmembrane protein 97)
- TOP2A (DNA topoisomerase II alpha)
- TPSAB1 (tryptase alpha/beta 1)
- TPSB2 (tryptase beta 2)
- TSKU (tsukushi, small leucine rich proteoglycan)
- TSPAN13 (tetraspanin 13)
- TUBB3 (tubulin beta 3 class III)
- TUBB4B (tubulin beta 4B class IVb)
- TXLNA (taxilin alpha)
- TYMS (thymidylate synthetase)
- VCAN (versican)
- YTHDF1 (YTH N6-methyladenosine RNA binding protein F1)
- ZFP36L1 (ZFP36 like 1 zinc finger CCCH-type)
